Perturbed factor: DDX1 (DataSet_04_057)
Organism: Homo sapiens
Source: KnockTF
Method: differential expression after knockdown or knockout of a transcription factor or cofactor; direction is not given

Most changed genes, in the source's order (500):
CDC42EP3, MDFIC, SEMA3C, GOLGA6B, PLCB2, ADCY10, COL25A1, POLN, CILP2, DGKI, TMEM200A, COL12A1, DPYSL3, RNF150, CHRND, MUC5B, CD52, SYTL5, EXD1, MUC12, EPSTI1, JAKMIP2, ANOS1, C1orf21, TCF24,
LOC100133920, ADAM8, MAPK15, CD274, ZP1, DNAJC5G, LRRK2, PHACTR1, SLC45A2, DUOXA1, SACK1E, TMEM86A, LAMP3, LIPE, CLEC4M, BEND6, ZFYVE28, ACTN2, MGC16275, CNGA1, CPLX1, FBXW10B, CD79B, ARHGAP4, RFPL3S,
KCNC1, GABPB2, SH2D6, AWAT1, CAPN8, RASL12, CC2D2B, CSF3, CDHR1, NAV3, NCF2, SNAI2, ADCY4, COL5A1, DDX60, CHST11, DISP3, HMGCS2, KRT39, HTR1D, IL10, ARMC3, RAB27B, OR2J3, HDAC9,
AKR1C4, ZFHX4, CD93, REM2, GPR61, PPM1E, PHLDA2, MRGPRX3, LEFTY2, SLC17A8, IL15, PLEKHG1, ASB16, SEPTIN5, DDX1, PSORS1C1, GARIN2, SCUBE2, NAALADL2, KEL, EGR3, PLA2G2A, ACTN3, NOTCH3, PELI2,
AMIGO3, CKMT1A, TEX14, NCAN, CYP1B1, CACHD1, SNED1, SLC16A9, LGI3, KCTD19, FOXD4, LINC03040, HEATR4, LDLRAD2, FOXD4L5, TAS2R31, NR5A2, NCF1, IQSEC2, FGFBP2, CHD5, RPGRIP1, RGS11, LCE1E, MAGEA9B,
CCDC74A, CLIC2, PCLO, GBA3, TFF1, PDE8B, PGLYRP2, PLA2G3, FGF9, FOXH1, C1QL3, ANKDD1A, LOC284344, HRG, ATP13A4, HS3ST3A1, PRR5L, IRF4, ANKK1, RHCE, PKHD1L1, SLC16A12, DKK3, KNDC1, RASSF6,
KRTAP5-9, MYL7, PAGE1, SYCP2L, NOX1, ULBP1, DDX4, FGD5, LHFPL4, KCNAB1, CCIN, KIF4B, CLDN23, C6orf52, LHB, CASS4, CD226, MFSD2B, SERPINA12, RUNDC3A, PTGDS, TTTY14, FEZ1, CALCRL, SOD3,
TTLL9, CACNA1D, NOXA1, CATSPER1, CIDEC, RTN4R, RGS17, GPR63, RNF112, SEC14L4, SLC15A2, PKIA, PTENP1, EID3, RDM1, MRAP2, RPPH1, TAL1, GIP, ZNF804A, TNNI3K, TG, CIITA, ALG1L1P, ATP2A3,
RAD9B, PCNX2, SFRP5, SSBP2, DAAM2, CHRM4, PCDHGA11, VASN, GSDMA, SATB1, ANK1, ATP2C2, CLEC4A, POLR2J2, AQP3, NRN1L, ANKRD44, LOC100288570, EGR1, DUOXA2, OR51B4, KANK3, CUBN, LOXL1, TSPAN12,
SCGB2A2, FIBCD1, NT5E, THSD7A, NRXN3, MYO16, NEBL, IRAK3, CYP26A1, SMPD3, TRPS1, TSPAN11, DNAH6, LAX1, PMEPA1, COL21A1, SACK1C, NFATC1, LRRIQ1, PDGFRA, DISP2, GUCY1A2, NAT2, GGT6, SH3RF3,
SSC5D, CCBE1, TAS2R50, PCDHA10, FLJ16779, KLHDC1, PRR22, PCDHB3, NAV1, VWA5B2, TSSK3, TCEAL7, ZNF257, FXYD1, PPP1R14D, GJA9, SYT15, TRIM7, KCNN2, STARD8, VWDE, CFD, CSMD3, RRAGD, FLJ42393,
CDC42EP5, NPL, DKKL1, NPR3, CAPN9, SCN5A, CCDC154, DIO2, H2AC20, C1QTNF5, CDH16, PBLD, DOC2A, ALG1L2, FFAR2, USH1C, ADD2, PRKAR2B, SH3GL2, AGXT2, BTN1A1, EPHB2, GADL1, SLC22A14, N4BP3,
BMP6, SPDYA, LINGO1, SCG2, FREY1, AQP1, PNLIPRP2, KLK2, STMN3, RAB33A, AQP4, TAS2R13, BEAN1, CA2, EPHB3, PCDHGA4, MESP2, RFESD, CLEC18B, GPR173, HMMR, TMEM88, SORCS2, RGR, ZNF582,
MYO15A, DMC1, MCF2, GFAP, KREMEN2, LRRC36, SLC13A4, GDF9, PAPPA, LILRA2, ECM2, ST6GALNAC2, TNNT1, RAB3IL1, SULT6B1, HPGD, CALML6, COL8A2, HAPLN4, RAPGEF4, FCGR2A, CAV2, IP6K3, KRT31, SPEF1,
THSD1, B3GNT5, RBM11, CEACAM20, BAAT, AMOTL1, SLC26A9, SLIT1, DBIL5P, ADAMTS13, ZDHHC15, GAD1, MSN, TM4SF18, RNF186, ARL14, TWIST2, MST1R, SCGN, KLKB1, MGAT3, CDHR4, GPD1, ZNHIT2, RAB25,
FAM41C, MEP1A, LYNX1, ITGA10, UGT1A1, FBXO39, MPZ, DDX25, SLC7A7, RNASE1, TMPRSS5, TFPI2, ATP6V1C2, CHRNA10, SUMF1, SLC7A11, FBXO24, PTCD1, SPTLC1, GDA, ETV7, LAMC2, CDH3, REEP1, CRISPLD2,
ADAM23, DNAH7, WIPF3, HVCN1, BCL11B, FGF13, SLC7A10, MSTN, FGF2, ZIC5, FLG, ANKRD53, FAM171B, ABCA12, MYH15, SCUBE3, ZAN, CCDC144BP, PKD1L1, SLC25A34, MATN1, SHOX2, KCND3, KSR2, CYP7B1,
TDRD12, DNAH12, DSG4, ZNF518B, ADIPOQ, ZNF467, NDN, C5orf47, SRL, RGS9BP, OR7D2, NHS, FZD9, ECT2L, IRGM, BHMT, CHSY3, SLC7A9, KIRREL2, SLC6A12, DNMT3L, C8G, GPRC5B, PDIA2, HCST,
ADAP2, DKK4, RDH12, KANK4, CFAP184, GLRB, SLC5A11, RAD51AP2, ZG16B, CYP3A43, SCARNA16, EGFL7, PAEP, GPRC5D, COL1A1, APLP1, CPA5, ENPP4, SLC35E4, ADAMTS17, TFF2, LBH, FAM53A, LRRC39, ZMYND12,
PRKCH, ARG1, PECAM1, DACT2, TPK1, CRIPTO, S100A2, PCDH1, RAPGEF3, JPH2, CHRNB2, RRAD, ELFN1, LAIR2, PCDHB6, PLA1A, ENKUR, NR1I3, AQP6, PLA2G1B, CYP2E1, LTK, RHOV, SLCO1B3, TBX4
